Set: tanespimycin-4442
Species: Homo sapiens
Database: Harmonizome dataset CMAP Signatures of Differentially Expressed Genes for Small Molecules
Set type: small molecule perturbation
Association: gene-small molecule associations by differential expression of gene following small molecule perturbation
Measurement: gene expression by microarray

Increased expression (100):
- DNAJA1 (DnaJ heat shock protein family (Hsp40) member A1)
- GMPR (guanosine monophosphate reductase)
- CHORDC1 (cysteine and histidine rich domain containing 1)
- GFER (growth factor, augmenter of liver regeneration)
- NFKBIB (NFKB inhibitor beta)
- ST3GAL6 (ST3 beta-galactoside alpha-2,3-sialyltransferase 6)
- TGFB2 (transforming growth factor beta 2)
- IFI44 (interferon induced protein 44)
- EDRF1 (erythroid differentiation regulatory factor 1)
- RGCC (regulator of cell cycle)
- KRT6A (keratin 6A)
- PF4 (platelet factor 4)
- UNKL (unk like zinc finger)
- KSR1 (kinase suppressor of ras 1)
- HSPH1 (heat shock protein family H (Hsp110) member 1)
- OLFM1 (olfactomedin 1)
- CPZ (carboxypeptidase Z)
- F13A1 (coagulation factor XIII A chain)
- ENG (endoglin)
- CRTC1 (CREB regulated transcription coactivator 1)
- AHSA1 (activator of HSP90 ATPase activity 1)
- KDR (kinase insert domain receptor)
- TAF7L (TATA-box binding protein associated factor 7 like)
- ZNF778 (zinc finger protein 778)
- GLYR1 (glyoxylate reductase 1 homolog)
- GAB1 (GRB2 associated binding protein 1)
- OSGIN1 (oxidative stress induced growth inhibitor 1)
- LMO7 (LIM domain 7)
- PTGS2 (prostaglandin-endoperoxide synthase 2)
- HSPA4L (heat shock protein family A (Hsp70) member 4 like)
- ATP6V0A2 (ATPase H+ transporting V0 subunit a2)
- PRAMEF10 (PRAME family member 10)
- PTPRR (protein tyrosine phosphatase receptor type R)
- RAB36 (RAB36, member RAS oncogene family)
- PMCHL1 (pro-melanin concentrating hormone like 1 (pseudogene))
- PSD4 (pleckstrin and Sec7 domain containing 4)
- RBM17 (RNA binding motif protein 17)
- OXTR (oxytocin receptor)
- SERPINH1 (serpin family H member 1)
- TGM2 (transglutaminase 2)
- RGS4 (regulator of G protein signaling 4)
- IL7R (interleukin 7 receptor)
- PCDH17 (protocadherin 17)
- MEG3 (maternally expressed 3)
- SLC12A7 (solute carrier family 12 member 7)
- HSPA6 (heat shock protein family A (Hsp70) member 6)
- C14orf132 (chromosome 14 open reading frame 132)
- DSCC1 (DNA replication and sister chromatid cohesion 1)
- CHST5 (carbohydrate sulfotransferase 5)
- TMEFF1 (transmembrane protein with EGF like and two follistatin like domains 1)
- GBP2 (guanylate binding protein 2)
- GRAMD1B (GRAM domain containing 1B)
- ZNF334 (zinc finger protein 334)
- FOXG1 (forkhead box G1)
- HMG20B (high mobility group 20B)
- POU6F1 (POU class 6 homeobox 1)
- P4HA2 (prolyl 4-hydroxylase subunit alpha 2)
- TCP11L1 (t-complex 11 like 1)
- FUT2 (fucosyltransferase 2 (H blood group))
- HSPB8 (heat shock protein family B (small) member 8)
- ABL2 (ABL proto-oncogene 2, non-receptor tyrosine kinase)
- GCNT3 (glucosaminyl (N-acetyl) transferase 3, mucin type)
- WHRN (whirlin)
- IL11 (interleukin 11)
- MAGEA5P (MAGE family member A5, pseudogene)
- HPCAL4 (hippocalcin like 4)
- RFPL2 (ret finger protein like 2)
- TM2D1 (TM2 domain containing 1)
- TLN2 (talin 2)
- HNRNPD (heterogeneous nuclear ribonucleoprotein D)
- FCGR2C (Fc gamma receptor IIc (gene/pseudogene))
- PLK3 (polo like kinase 3)
- DUSP1 (dual specificity phosphatase 1)
- CEP152 (centrosomal protein 152)
- PIP5K1A (phosphatidylinositol-4-phosphate 5-kinase type 1 alpha)
- PDZD2 (PDZ domain containing 2)
- PRKCA (protein kinase C alpha)
- FRS3 (fibroblast growth factor receptor substrate 3)
- ITPK1 (inositol-tetrakisphosphate 1-kinase)
- TRO (trophinin)
- NF1 (neurofibromin 1)
- UST (uronyl 2-sulfotransferase)
- CELSR3 (cadherin EGF LAG seven-pass G-type receptor 3)
- CBS (cystathionine beta-synthase)
- SLC5A2 (solute carrier family 5 member 2)
- SYT2 (synaptotagmin 2)
- FAS (Fas cell surface death receptor)
- DNAJB1 (DnaJ heat shock protein family (Hsp40) member B1)
- SYNPO (synaptopodin)
- BEGAIN (brain enriched guanylate kinase associated)
- PDE4B (phosphodiesterase 4B)
- REEP1 (receptor accessory protein 1)
- CPEB1 (cytoplasmic polyadenylation element binding protein 1)
- NFIB (nuclear factor I B)
- CRY2 (cryptochrome circadian regulator 2)
- ADCY7 (adenylate cyclase 7)
- DNAJB4 (DnaJ heat shock protein family (Hsp40) member B4)
- OR3A3 (olfactory receptor family 3 subfamily A member 3)
- HSPB1 (heat shock protein family B (small) member 1)
- HSPA1A (heat shock protein family A (Hsp70) member 1A)

Decreased expression (97):
- AFF4 (ALF transcription elongation factor 4)
- AK5 (adenylate kinase 5)
- ALPK1 (alpha kinase 1)
- AMDHD2 (amidohydrolase domain containing 2)
- ARHGAP10 (Rho GTPase activating protein 10)
- ARPIN (actin related protein 2/3 complex inhibitor)
- ATAD5 (ATPase family AAA domain containing 5)
- BEX1 (brain expressed X-linked 1)
- BMP4 (bone morphogenetic protein 4)
- BRIP1 (BRCA1 interacting DNA helicase 1)
- C11orf68 (chromosome 11 open reading frame 68)
- CAPN5 (calpain 5)
- CCNE2 (cyclin E2)
- CDT1 (chromatin licensing and DNA replication factor 1)
- CGREF1 (cell growth regulator with EF-hand domain 1)
- CLIC3 (CLIC family member 3)
- COL9A3 (collagen type IX alpha 3 chain)
- CTSF (cathepsin F)
- CYP2R1 (cytochrome P450 family 2 subfamily R member 1)
- DEPTOR (DEP domain containing MTOR interacting protein)
- DNAJC28 (DnaJ heat shock protein family (Hsp40) member C28)
- DRC4 (dynein regulatory complex subunit 4)
- DTL (denticleless E3 ubiquitin protein ligase adapter)
- E2F8 (E2F transcription factor 8)
- EFNA4 (ephrin A4)
- EIF2S3 (eukaryotic translation initiation factor 2 subunit gamma)
- ENTPD5 (ectonucleoside triphosphate diphosphohydrolase 5)
- EPN3 (epsin 3)
- EPPK1 (epiplakin 1)
- ERCC4 (ERCC excision repair 4, endonuclease catalytic subunit)
- ETV6 (ETS variant transcription factor 6)
- FAM131B (family with sequence similarity 131 member B)
- FBXL7 (F-box and leucine rich repeat protein 7)
- FMO4 (flavin containing dimethylaniline monoxygenase 4)
- GATC (glutamyl-tRNA amidotransferase subunit C)
- GBX2 (gastrulation brain homeobox 2)
- GINS4 (GINS complex subunit 4)
- GPRIN2 (G protein regulated inducer of neurite outgrowth 2)
- GRB7 (growth factor receptor bound protein 7)
- GUCY1A1 (guanylate cyclase 1 soluble subunit alpha 1)
- H1-3 (H1.3 linker histone, cluster member)
- H1-4 (H1.4 linker histone, cluster member)
- H4C3 (H4 clustered histone 3)
- HMGA2 (high mobility group AT-hook 2)
- HOXA4 (homeobox A4)
- HROB (homologous recombination factor with OB-fold)
- ID1 (inhibitor of DNA binding 1)
- ID2 (inhibitor of DNA binding 2)
- ID3 (inhibitor of DNA binding 3)
- INCENP (inner centromere protein)
- INO80D (INO80 complex subunit D)
- KCNS1 (potassium voltage-gated channel modifier subfamily S member 1)
- KDM4D (lysine demethylase 4D)
- KLF7 (KLF transcription factor 7)
- LIME1 (Lck interacting transmembrane adaptor 1)
- LRRC37A3 (leucine rich repeat containing 37 member A3)
- LYPD3 (LY6/PLAUR domain containing 3)
- MCM10 (minichromosome maintenance 10 replication initiation factor)
- MINDY3 (MINDY lysine 48 deubiquitinase 3)
- MTA2 (metastasis associated 1 family member 2)
- NAA80 (N-alpha-acetyltransferase 80, NatH catalytic subunit)
- NCALD (neurocalcin delta)
- NRTN (neurturin)
- P3H4 (prolyl 3-hydroxylase family member 4 (inactive))
- PGPEP1 (pyroglutamyl-peptidase I)
- PHC1 (polyhomeotic homolog 1)
- PLEKHF1 (pleckstrin homology and FYVE domain containing 1)
- PLEKHG6 (pleckstrin homology and RhoGEF domain containing G6)
- PRB3 (proline rich protein BstNI subfamily 3)
- PRIM1 (DNA primase subunit 1)
- PRR15L (proline rich 15 like)
- RAB26 (RAB26, member RAS oncogene family)
- RFNG (RFNG O-fucosylpeptide 3-beta-N-acetylglucosaminyltransferase)
- RIBC2 (RIB43A domain with coiled-coils 2)
- SCD5 (stearoyl-CoA desaturase 5)
- SIRAL2 (SIR2 antiphage like 2)
- SLC22A14 (solute carrier family 22 member 14)
- SLC25A28 (solute carrier family 25 member 28)
- SNHG3 (small nucleolar RNA host gene 3)
- SPATA2L (spermatogenesis associated 2 like)
- SRD5A3 (steroid 5 alpha-reductase 3)
- SYT17 (synaptotagmin 17)
- TBC1D8B (TBC1 domain family member 8B)
- TLR1 (toll like receptor 1)
- TMEM156 (transmembrane protein 156)
- TRIM9 (tripartite motif containing 9)
- TUBA4B (tubulin alpha 4b)
- TXK (TXK tyrosine kinase)
- VGLL3 (vestigial like family member 3)
- WDR76 (WD repeat domain 76)
- XRCC3 (X-ray repair cross complementing 3)
- ZMAT5 (zinc finger matrin-type 5)
- ZNF428 (zinc finger protein 428)
- ZNF652 (zinc finger protein 652)
- ZNF671 (zinc finger protein 671)
- ZNF862 (zinc finger protein 862)
- ZXDC (ZXD family zinc finger C)
